# Ribosome Gene Module From Mouse Brain PMID20616000

Organism: Mus musculus
Source: Enrichr library HDSigDB Mouse 2021
Set type: gene signatures collected for Huntington's disease research
Resource: https://www.hdinhd.org/

Genes (121):
- Mrpl36 (mitochondrial ribosomal protein L36)
- Mrpl13 (mitochondrial ribosomal protein L13)
- Ndufs5 (NADH:ubiquinone oxidoreductase core subunit S5)
- Ssbp1 (single-stranded DNA binding protein 1)
- Sugt1 (SGT1, suppressor of G2 allele of SKP1 (S. cerevisiae))
- Sra1 (steroid receptor RNA activator 1)
- Rps5 (ribosomal protein S5)
- Tceal9 (transcription elongation factor A like 9)
- Mrpl27 (mitochondrial ribosomal protein L27)
- Smim11 (small integral membrane protein 11)
- Acot13 (acyl-CoA thioesterase 13)
- Mrps14 (mitochondrial ribosomal protein S14)
- Txndc17 (thioredoxin domain containing 17)
- Mrpl35 (mitochondrial ribosomal protein L35)
- Gas5 (growth arrest specific 5)
- Cox7b (cytochrome c oxidase subunit 7B)
- Ndufb9 (NADH:ubiquinone oxidoreductase subunit B9)
- Mrpl24 (mitochondrial ribosomal protein L24)
- Cetn2 (centrin 2)
- Ift25 (intraflagellar transport 25)
- Slc30a3 (solute carrier family 30 (zinc transporter), member 3)
- Snrpd1 (small nuclear ribonucleoprotein D1)
- Vdac3 (voltage-dependent anion channel 3)
- Sec11a (SEC11 homolog A, signal peptidase complex subunit)
- Ssu72 (Ssu72 RNA polymerase II CTD phosphatase homolog (yeast))
- Rbm8a2 (RNA binding motif protein 8A2)
- Hypk (huntingtin interacting protein K)
- Mrps33 (mitochondrial ribosomal protein S33)
- Ciao2a (cytosolic iron-sulfur assembly component 2A)
- Cox6c (cytochrome c oxidase subunit 6C)
- Btf3 (basic transcription factor 3)
- Rexo2 (RNA exonuclease 2)
- Cfdp1 (craniofacial development protein 1)
- Esd (esterase D/formylglutathione hydrolase)
- Lsm8 (LSM8 homolog, U6 small nuclear RNA associated)
- Nsmce4a (NSE4 homolog A, SMC5-SMC6 complex component)
- Rpl24 (ribosomal protein L24)
- Rps26 (ribosomal protein S26)
- Pak1ip1 (PAK1 interacting protein 1)
- Cwc15 (CWC15 spliceosome-associated protein)
- Snrpe (small nuclear ribonucleoprotein E)
- Ebna1bp2 (EBNA1 binding protein 2)
- Hint1 (histidine triad nucleotide binding protein 1)
- Smim26 (small integral membrane protein 26)
- Mrps25 (mitochondrial ribosomal protein S25)
- Rps19 (ribosomal protein S19)
- Tmem126a (transmembrane protein 126A)
- Cebpzos (CCAAT/enhancer binding protein zeta, opposite strand)
- Ndufb3 (NADH:ubiquinone oxidoreductase subunit B3)
- Cd302 (CD302 antigen)
- Acyp2 (acylphosphatase 2, muscle type)
- Tbcb (tubulin folding cofactor B)
- Mpc2 (mitochondrial pyruvate carrier 2)
- Gng11 (guanine nucleotide binding protein (G protein), gamma 11)
- Srp14 (signal recognition particle 14)
- Slirp (SRA stem-loop interacting RNA binding protein)
- Abracl (ABRA C-terminal like)
- Mrpl39 (mitochondrial ribosomal protein L39)
- Pdcd5 (programmed cell death 5)
- Cox16 (cytochrome c oxidase assembly protein 16)
- Bag1 (BCL2-associated athanogene 1)
- Mrps12 (mitochondrial ribosomal protein S12)
- Ostc (oligosaccharyltransferase complex subunit (non-catalytic))
- Psmd6 (proteasome (prosome, macropain) 26S subunit, non-ATPase, 6)
- Rpl13a (ribosomal protein L13A)
- Magoh (mago homolog, exon junction complex core component)
- Psma6 (proteasome subunit alpha 6)
- Cox17 (cytochrome c oxidase assembly protein 17, copper chaperone)
- Snhg6 (small nucleolar RNA host gene 6)
- Cct5 (chaperonin containing TCP1 subunit 5)
- Hspe1-rs1 (heat shock protein 1 (chaperonin 10), related sequence 1)
- Mrpl17 (mitochondrial ribosomal protein L17)
- Coprs (coordinator of PRMT5, differentiation stimulator)
- Psmb4 (proteasome (prosome, macropain) subunit, beta type 4)
- Immp1l (IMP1 inner mitochondrial membrane peptidase-like (S. cerevisiae))
- Ngdn (neuroguidin, EIF4E binding protein)
- Chmp2a (charged multivesicular body protein 2A)
- Hax1 (HCLS1 associated X-1)
- Tm2d3 (TM2 domain containing 3)
- Polr1h (RNA polymerase I subunit H)
- Ndufa6 (NADH:ubiquinone oxidoreductase subunit A6)
- Tomm7 (translocase of outer mitochondrial membrane 7)
- Commd6 (COMM domain containing 6)
- Rpl7a (ribosomal protein L7A)
- Rpl37rt (ribosomal protein L37, retrotransposed)
- Ndufv2 (NADH:ubiquinone oxidoreductase core subunit V2)
- Dhx9 (DExH-box helicase 9)
- Ggct (gamma-glutamyl cyclotransferase)
- Farsb (phenylalanyl-tRNA synthetase, beta subunit)
- Rtraf (RNA transcription, translation and transport factor)
- Pdcd2 (programmed cell death 2)
- Cavin3 (caveolae associated 3)
- Tmed3 (transmembrane p24 trafficking protein 3)
- Mrpl44 (mitochondrial ribosomal protein L44)
- Mtx2 (metaxin 2)
- Vti1b (vesicle transport through interaction with t-SNAREs 1B)
- Rps15a (ribosomal protein S15A)
- Ndufs4 (NADH:ubiquinone oxidoreductase core subunit S4)
- Mrpl46 (mitochondrial ribosomal protein L46)
- Rpl8 (ribosomal protein L8)
- Psmc2 (proteasome (prosome, macropain) 26S subunit, ATPase 2)
- Rps11 (ribosomal protein S11)
- Cct4 (chaperonin containing TCP1 subunit 4)
- Cct7 (chaperonin containing TCP1 subunit 7)
- Mcee (methylmalonyl CoA epimerase)
- Psma2 (proteasome subunit alpha 2)
- Mrpl20 (mitochondrial ribosomal protein L20)
- Cnpy2 (canopy FGF signaling regulator 2)
- Dpm1 (dolichyl-phosphate mannosyltransferase subunit 1, catalytic)
- Rnf7 (ring finger protein 7)
- Sod2 (superoxide dismutase 2, mitochondrial)
- Rpl7 (ribosomal protein L7)
- Mrpl21 (mitochondrial ribosomal protein L21)
- Coa6 (cytochrome c oxidase assembly factor 6)
- Fam162a (family with sequence similarity 162, member A)
- Sf3b6 (splicing factor 3B, subunit 6)
- Emg1 (EMG1 N1-specific pseudouridine methyltransferase)
- Tbca (tubulin cofactor A)
- Psmd14 (proteasome (prosome, macropain) 26S subunit, non-ATPase, 14)
- Ndufa2 (NADH:ubiquinone oxidoreductase subunit A2)
- Naca (nascent polypeptide-associated complex alpha polypeptide)

Study: PMID:20616000
